Organism: Homo sapiens
Source: Enrichr library LINCS L1000 Chem Pert
Set type: genes differentially expressed after treatment with a drug or compound
Resource: https://clue.io/

Up-regulated or higher (71):
AASS, ABR, ACSL5, ACTG1, ADA, AHNAK, AICDA, AIMP2, ALDH9A1, ALDOA, ALG12, AMIGO2, ARL4A, ASGR1, BAG3, BCKDHB, BCL6, CALD1, CALM3, CCR3, CD68, CEP135, CLEC1B, COCH, COX7A2,
DDX41, DMAC2, EGLN1, EIF3J, FAM168A, FBXL6, FBXO5, FOXC2, GABRP, GINS2, GJB3, GRK6, GTF2E2, GZMH, H2BC8, HHLA1, HNRNPH2, IL13RA1, IL16, KCNK15, LILRB3, MAT2A, MELK, MVB12B, NAXD,
PATJ, PHGDH, PLEKHH3, POU3F2, PRR14L, PSMD9, PTPRJ, RAB3GAP2, RAD50, RFC5, SGF29, SLC17A7, SPTAN1, STOML2, TASL, TCP11L1, TMEM97, TRPM3, TSR3, TUBB6, ULK2

Down-regulated or lower (77):
- ANKRD12 (ankyrin repeat domain 12)
- ARHGAP28 (Rho GTPase activating protein 28)
- ARHGEF16 (Rho guanine nucleotide exchange factor 16)
- ARID1A (AT-rich interaction domain 1A)
- ASRGL1 (asparaginase and isoaspartyl peptidase 1)
- ATXN7L1 (ataxin 7 like 1)
- BIN1 (bridging integrator 1)
- C2 (complement C2)
- CANX (calnexin)
- CCL5 (C-C motif chemokine ligand 5)
- CD81 (CD81 molecule)
- CHL1 (cell adhesion molecule L1 like)
- CIZ1 (CDKN1A interacting zinc finger protein 1)
- CLCA2 (chloride channel accessory 2)
- CLN3 (CLN3 lysosomal/endosomal transmembrane protein, battenin)
- CLTA (clathrin light chain A)
- COPE (coat protein complex I subunit epsilon)
- CREBBP (CREB binding lysine acetyltransferase)
- CYP3A43 (cytochrome P450 family 3 subfamily A member 43)
- DDB1 (damage specific DNA binding protein 1)
- DNAH9 (dynein axonemal heavy chain 9)
- DOCK9 (dedicator of cytokinesis 9)
- DPF2 (double PHD fingers 2)
- DYNC1LI2 (dynein cytoplasmic 1 light intermediate chain 2)
- EDA2R (ectodysplasin A2 receptor)
- EHMT1 (euchromatic histone lysine methyltransferase 1)
- ELAVL1 (ELAV like RNA binding protein 1)
- EXOG (exo/endonuclease G)
- EXTL1 (exostosin like glycosyltransferase 1)
- FAM149B1 (family with sequence similarity 149 member B1)
- FAM234B (family with sequence similarity 234 member B)
- HERC6 (HECT and RLD domain containing E3 ubiquitin protein ligase family member 6)
- HLA-F-AS1 (HLA-F antisense RNA 1)
- ICAM3 (intercellular adhesion molecule 3)
- IGFALS (insulin like growth factor binding protein acid labile subunit)
- IGFBP1 (insulin like growth factor binding protein 1)
- IGFBP2 (insulin like growth factor binding protein 2)
- ISL1 (ISL LIM homeobox 1)
- JAK2 (Janus kinase 2)
- KHSRP (KH-type splicing regulatory protein)
- KIAA0753 (KIAA0753)
- MAP2K2 (mitogen-activated protein kinase kinase 2)
- MFSD1 (major facilitator superfamily domain containing 1)
- NCR3 (natural cytotoxicity triggering receptor 3)
- NPEPL1 (aminopeptidase like 1)
- NQO2 (N-ribosyldihydronicotinamide:quinone dehydrogenase 2)
- NRTN (neurturin)
- NUSAP1 (nucleolar and spindle associated protein 1)
- PKLR (pyruvate kinase L/R)
- PLA2G15 (phospholipase A2 group XV)
- PLXNA1 (plexin A1)
- PPP1R14B (protein phosphatase 1 regulatory inhibitor subunit 14B)
- PRX (periaxin)
- PSORS1C2 (psoriasis susceptibility 1 candidate 2)
- REEP4 (receptor accessory protein 4)
- RFPL2 (ret finger protein like 2)
- RGS5 (regulator of G protein signaling 5)
- RIMS2 (regulating synaptic membrane exocytosis 2)
- RPA1 (replication protein A1)
- RPL18 (ribosomal protein L18)
- RREB1 (ras responsive element binding protein 1)
- SATB1 (SATB homeobox 1)
- SERPINB13 (serpin family B member 13)
- SIKE1 (suppressor of IKBKE 1)
- SLC22A1 (solute carrier family 22 member 1)
- SLC3A2 (solute carrier family 3 member 2)
- SMNDC1 (survival motor neuron domain containing 1)
- SOD2 (superoxide dismutase 2)
- SOX11 (SRY-box transcription factor 11)
- SPEN (spen family transcriptional repressor)
- SPINK2 (serine peptidase inhibitor Kazal type 2)
- SSTR3 (somatostatin receptor 3)
- STXBP2 (syntaxin binding protein 2)
- TSPAN4 (tetraspanin 4)
- WNT7A (Wnt family member 7A)
- WSB2 (WD repeat and SOCS box containing 2)
- ZNF16 (zinc finger protein 16)

Gene set: CPC009 HEPG2 6H-BRD-K19724398-10.0
